# BRD-K42021584_-666_VCAP_6.0_h_10.0_um

Organism: Homo sapiens
Source: Harmonizome dataset LINCS L1000 CMAP Signatures of Differentially Expressed Genes for Small Molecules
Set type: small molecule perturbation
Association: gene-small molecule associations by differential expression of gene following small molecule perturbation
Measurement: gene expression by L1000 assay

Increased expression (15):
1060P11.3 CCND2 CHEK2 CXADR EGR2 GATA6 IGFBP3 LIN28A NANOG NDN OLFM4 PRSS2 PSD3 RAMP1 TLE1

Decreased expression (12):
NQO1, FADS1, SLC38A1, TXNL4B, SLC2A5, HMGCS1, FABP4, BID, GLRX, SERPINA3, AKR1C3, SQLE
